Chlorhexidine (diacetate)_SK-MEL-2
Homo sapiens, Harmonizome dataset Tahoe Therapeutics Tahoe 100M Perturbation Atlas

Chlorhexidine (diacetate) perturbation in SK-MEL-2 cell line (Tahoe Therapeutics)

Set type: drug perturbation
Association: gene-drug perturbation associations by differential expression of gene following drug perturbation
Measurement: gene expression by RNA-seq

Increased expression (100):
IMMP2L, FNDC3B, IGF2BP2, DST, MYH9, HDAC9, DCBLD2, IGFN1, FLNA, TPM3, SPTBN1, LINGO2, GBE1, AFDN, RPL3, RPS12, RPS3, PABPC1, FMNL2, MSN, CLIP4, SERPINA3, EP300, IL1RAPL1, HNRNPA1,
FLNB, PTK2, PPFIBP1, NDRG1, CD59, AKT3, NAV2, LPP, HIVEP2, NCKAP1, PTPN12, ABL2, MCL1, DNAJB6, WWTR1, CORO1C, ENO1, TXNRD1, RUNX1, PLEC, TAF15, HNRNPA2B1, TRIO, OGT, ANKRD11,
MMAB, EEF1A1, PRELID2, TUSC3, PTPRG, CTTN, KTN1, CDK19, SVIL, ZCCHC7, AFF1, WAC, FRMD5, PFKFB4, KLC1, MED13L, ITCH, FHIT, LRMDA, IGFBP3, KMT2C, ITGB5, PDIA6, CRIM1, SFPQ,
SERPINE1, HNRNPU, CEP250, SMAD3, NFE2L1, PTPRM, GPRC5A, HMG20B, NBAS, FAM219A, NGLY1, FER, AKAP13, HSPA8, ZMIZ1, PHC2, ZFAND3, COA1, ARRDC3, RASAL2, CTBP2, GALNT2, MKI67, MAFF, ANGPTL4

Decreased expression (100):
VIM GAPDH HSPA5 LSAMP CCND1 NLGN1 VDAC1 HSP90B1 HSP90AA1 ACTG1 CXCL8 SLC25A36 RPLP1 FTL NPM1 RPS24 TUBB TKT GOLGA4 PMEL EIF1 RRBP1 HSPD1 CALM1 CBX3
POTEF PARP14 PAIP2 CANX NAP1L1 APOD ST13 SPARC LMAN1 PNRC1 IARS1 SCD RPS6 H3-3B ARHGAP5 RPLP0 DEK MDGA2 RSL1D1 BTG1 FUS ACLY NPR2 RPL34 TRA2A
CCT6A IFI16 ATP1B3 NKTR RPL14 TMSB10 TMEM263 RPS5 MAGI3 DDX17 LOC112694756 PDIA3 TTC3 RNF19A NRN1 SGO2 BZW2 BHLHE40 ZNFX1 TASOR2 RPS23 RPL38 PTMA RPL28 MARCKS
ACBD3 GARS1 BZW1 SEPTIN7 FMN1 MBNL1 SNX14 CHCHD2 EMP1 SMC4 BCAS3 DDX5 MITF CSTF3 PPP2R3A COMMD10 GOLM2 RPL32 CNIH3 RPL27A HMGB1 LITAF PRAME ACSL3 IER3
